Organism: Homo sapiens
Source: Enrichr library LINCS L1000 Chem Pert
Set type: genes differentially expressed after treatment with a drug or compound
Resource: https://clue.io/

Up-regulated or higher (119):
- ABI2 (abl interactor 2)
- ADAMTS7 (ADAM metallopeptidase with thrombospondin type 1 motif 7)
- ADAMTS8 (ADAM metallopeptidase with thrombospondin type 1 motif 8)
- AGPAT5 (1-acylglycerol-3-phosphate O-acyltransferase 5)
- ALDH1L1 (aldehyde dehydrogenase 1 family member L1)
- AQP7 (aquaporin 7)
- ARHGAP26 (Rho GTPase activating protein 26)
- ARSD (arylsulfatase D)
- ATP5F1D (ATP synthase F1 subunit delta)
- BMP7 (bone morphogenetic protein 7)
- BRAP (BRCA1 associated protein)
- CALU (calumenin)
- CCND2 (cyclin D2)
- CD44 (CD44 molecule (IN blood group))
- CDC40 (cell division cycle 40)
- CDC42EP4 (CDC42 effector protein 4)
- CDK13 (cyclin dependent kinase 13)
- CLCNKB (chloride voltage-gated channel Kb)
- COL4A3 (collagen type IV alpha 3 chain)
- COMMD8 (COMM domain containing 8)
- CYP1A2 (cytochrome P450 family 1 subfamily A member 2)
- CYP51A1 (cytochrome P450 family 51 subfamily A member 1)
- DDX28 (DEAD-box helicase 28)
- DICER1 (dicer 1, ribonuclease III)
- DLEC1 (DLEC1 cilia and flagella associated protein)
- DPF2 (double PHD fingers 2)
- DSN1 (DSN1 component of MIS12 kinetochore complex)
- DTNA (dystrobrevin alpha)
- EDEM3 (ER degradation enhancing alpha-mannosidase like protein 3)
- EPS8 (EGFR pathway substrate 8, signaling adaptor)
- GABBR2 (gamma-aminobutyric acid type B receptor subunit 2)
- H2BC8 (H2B clustered histone 8)
- HAVCR1 (hepatitis A virus cellular receptor 1)
- HTR5A (5-hydroxytryptamine receptor 5A)
- HUNK (hormonally up-regulated Neu-associated kinase)
- HUS1 (HUS1 checkpoint clamp component)
- IGHA1 (immunoglobulin heavy constant alpha 1)
- INO80B (INO80 complex subunit B)
- INPP5B (inositol polyphosphate-5-phosphatase B)
- IQSEC3 (IQ motif and Sec7 domain ArfGEF 3)
- IREB2 (iron responsive element binding protein 2)
- ITCH (itchy E3 ubiquitin protein ligase)
- ITGA2B (integrin subunit alpha 2b)
- ITGB3 (integrin subunit beta 3)
- ITPK1 (inositol-tetrakisphosphate 1-kinase)
- KAT8 (lysine acetyltransferase 8)
- KATNA1 (katanin catalytic subunit A1)
- KCND3 (potassium voltage-gated channel subfamily D member 3)
- KCNJ12 (potassium inwardly rectifying channel subfamily J member 12)
- KIF18B (kinesin family member 18B)
- KIF22 (kinesin family member 22)
- KLF9 (KLF transcription factor 9)
- LIN7A (lin-7 cell polarity scaffold A)
- LOC100508797
- MAP2K2 (mitogen-activated protein kinase kinase 2)
- MEIS3P1 (Meis homeobox 3 pseudogene 1)
- MELK (maternal embryonic leucine zipper kinase)
- MVB12B (multivesicular body subunit 12B)
- NCR3 (natural cytotoxicity triggering receptor 3)
- NEU2 (neuraminidase 2)
- NFX1 (nuclear transcription factor, X-box binding 1)
- NOX4 (NADPH oxidase 4)
- NPM1 (nucleophosmin 1)
- NQO2 (N-ribosyldihydronicotinamide:quinone dehydrogenase 2)
- NR0B1 (nuclear receptor subfamily 0 group B member 1)
- NR0B2 (nuclear receptor subfamily 0 group B member 2)
- NR2E3 (nuclear receptor subfamily 2 group E member 3)
- NR4A2 (nuclear receptor subfamily 4 group A member 2)
- NRG1 (neuregulin 1)
- NRXN3 (neurexin 3)
- NTRK2 (neurotrophic receptor tyrosine kinase 2)
- OGFOD1 (2-oxoglutarate and iron dependent oxygenase domain containing 1)
- OR7A5 (olfactory receptor family 7 subfamily A member 5)
- OSBPL7 (oxysterol binding protein like 7)
- PDE4DIP (phosphodiesterase 4D interacting protein)
- PDS5A (PDS5 cohesin associated factor A)
- PGGT1B (protein geranylgeranyltransferase type I subunit beta)
- PID1 (phosphotyrosine interaction domain containing 1)
- PIK3C3 (phosphatidylinositol 3-kinase catalytic subunit type 3)
- PLEKHH3 (pleckstrin homology, MyTH4 and FERM domain containing H3)
- PLSCR2 (phospholipid scramblase 2)
- PLXDC1 (plexin domain containing 1)
- PLXNA1 (plexin A1)
- PLXNB2 (plexin B2)
- PMP22 (peripheral myelin protein 22)
- PODXL (podocalyxin like)
- POLR3F (RNA polymerase III subunit F)
- PPP1R14B (protein phosphatase 1 regulatory inhibitor subunit 14B)
- PPWD1 (peptidylprolyl isomerase domain and WD repeat containing 1)
- PRDM2 (PR/SET domain 2)
- PRNP (prion protein (Kanno blood group))
- PTMA (prothymosin alpha)
- PTPRC (protein tyrosine phosphatase receptor type C)
- PVR (PVR cell adhesion molecule)
- RFPL2 (ret finger protein like 2)
- RFX1 (regulatory factor X1)
- RIMS2 (regulating synaptic membrane exocytosis 2)
- RNASEH2A (ribonuclease H2 subunit A)
- RTN3 (reticulon 3)
- SLC29A1 (solute carrier family 29 member 1 (Augustine blood group))
- SLC30A10 (solute carrier family 30 member 10)
- SLC38A6 (solute carrier family 38 member 6)
- SLC38A7 (solute carrier family 38 member 7)
- SPPL2B (signal peptide peptidase like 2B)
- SQLE (squalene epoxidase)
- SRC (SRC proto-oncogene, non-receptor tyrosine kinase)
- SRPK3 (SRSF protein kinase 3)
- SSTR3 (somatostatin receptor 3)
- SYNRG (synergin gamma)
- TADA3 (transcriptional adaptor 3)
- TAPBPL (TAP binding protein like)
- TBC1D1 (TBC1 domain family member 1)
- TCF3 (transcription factor 3)
- TDRD3 (tudor domain containing 3)
- TFB2M (transcription factor B2, mitochondrial)
- UCP3 (uncoupling protein 3)
- XK (X-linked Kx blood group antigen, Kell and VPS13A binding protein)
- ZNF148 (zinc finger protein 148)
- ZNF821 (zinc finger protein 821)

Down-regulated or lower (54):
- HBB (hemoglobin subunit beta)
- ATP6V0A2 (ATPase H+ transporting V0 subunit a2)
- GTF2E2 (general transcription factor IIE subunit 2)
- CEP83 (centrosomal protein 83)
- PIGB (phosphatidylinositol glycan anchor biosynthesis class B)
- ASGR2 (asialoglycoprotein receptor 2)
- BCLAF1 (BCL2 associated transcription factor 1)
- FLOT1 (flotillin 1)
- C2 (complement C2)
- DENR (density regulated re-initiation and release factor)
- COG7 (component of oligomeric golgi complex 7)
- EPX (eosinophil peroxidase)
- CDC25B (cell division cycle 25B)
- ILK (integrin linked kinase)
- EML3 (EMAP like 3)
- IFNA2 (interferon alpha 2)
- SHB (SH2 domain containing adaptor protein B)
- ERBB2 (erb-b2 receptor tyrosine kinase 2)
- DBT (dihydrolipoamide branched chain transacylase E2)
- ARHGAP33 (Rho GTPase activating protein 33)
- CRB1 (crumbs cell polarity complex component 1)
- EIF5A (eukaryotic translation initiation factor 5A)
- CHKA (choline kinase alpha)
- CNTNAP1 (contactin associated protein 1)
- CRYGC (crystallin gamma C)
- GDPD5 (glycerophosphodiester phosphodiesterase domain containing 5)
- CLEC7A (C-type lectin domain containing 7A)
- CYP1A1 (cytochrome P450 family 1 subfamily A member 1)
- FBXO38 (F-box protein 38)
- EGR4 (early growth response 4)
- CENPC (centromere protein C)
- NCK2 (NCK adaptor protein 2)
- FAM182B (family with sequence similarity 182 member B)
- SLC35F6 (solute carrier family 35 member F6)
- CENPN (centromere protein N)
- CD55 (CD55 molecule (Cromer blood group))
- CASKIN2 (CASK interacting protein 2)
- AICDA (activation induced cytidine deaminase)
- CRYGA (crystallin gamma A)
- DEPDC5 (DEP domain containing 5, GATOR1 subcomplex subunit)
- DHRS2 (dehydrogenase/reductase 2)
- CEP97 (centrosomal protein 97)
- LINC00574 (long independently transcribed non-coding RNA 574)
- ALOXE3 (arachidonate epidermal lipoxygenase 3)
- COPE (coat protein complex I subunit epsilon)
- APBB2 (amyloid beta precursor protein binding family B member 2)
- CALM3 (calmodulin 3)
- STXBP2 (syntaxin binding protein 2)
- EHD1 (EH domain containing 1)
- CRYGB (crystallin gamma B)
- CDKN2A (cyclin dependent kinase inhibitor 2A)
- SBSPON (somatomedin B and thrombospondin type 1 domain containing)
- ATXN7L1 (ataxin 7 like 1)
- APOC4 (apolipoprotein C4)

Gene list: CPC006 JHUEM2 6H-BRD-K04853698-10.0
